Ralimetinib dimesylate_NCI-H661
Homo sapiens, Harmonizome dataset Tahoe Therapeutics Tahoe 100M Perturbation Atlas

Ralimetinib dimesylate perturbation in NCI-H661 cell line (Tahoe Therapeutics)

Set type: drug perturbation
Association: gene-drug perturbation associations by differential expression of gene following drug perturbation
Measurement: gene expression by RNA-seq

Increased expression (100):
- HSP90AA1 (heat shock protein 90 alpha family class A member 1)
- ZNF292 (zinc finger protein 292)
- THBS1 (thrombospondin 1)
- NPM1 (nucleophosmin 1)
- KMT2E (lysine methyltransferase 2E (inactive))
- FN1 (fibronectin 1)
- SMYD3 (SET and MYND domain containing 3)
- ZFAND3 (zinc finger AN1-type containing 3)
- HSP90AB1 (heat shock protein 90 alpha family class B member 1)
- DST (dystonin)
- SEMA3A (semaphorin 3A)
- ADAM9 (ADAM metallopeptidase domain 9)
- SEMA3C (semaphorin 3C)
- ADGRV1 (adhesion G protein-coupled receptor V1)
- PDE4D (phosphodiesterase 4D)
- PDGFC (platelet derived growth factor C)
- NTM (neurotrimin)
- UPP1 (uridine phosphorylase 1)
- PROS1 (protein S)
- CSDE1 (cold shock domain containing E1)
- NPAS3 (neuronal PAS domain protein 3)
- PPP1R12A (protein phosphatase 1 regulatory subunit 12A)
- SET (SET nuclear proto-oncogene)
- HNRNPA2B1 (heterogeneous nuclear ribonucleoprotein A2/B1)
- WDR43 (WD repeat domain 43)
- RC3H1 (ring finger and CCCH-type domains 1)
- HS3ST5 (heparan sulfate-glucosamine 3-sulfotransferase 5)
- RAB2A (RAB2A, member RAS oncogene family)
- PTP4A2 (protein tyrosine phosphatase 4A2)
- FUBP1 (far upstream element binding protein 1)
- ADGRL2 (adhesion G protein-coupled receptor L2)
- NAMPT (nicotinamide phosphoribosyltransferase)
- UBE2D3 (ubiquitin conjugating enzyme E2 D3)
- KCNQ5 (potassium voltage-gated channel subfamily Q member 5)
- TCEA1 (transcription elongation factor A1)
- PDLIM5 (PDZ and LIM domain 5)
- HIF1A (hypoxia inducible factor 1 subunit alpha)
- ARL6IP1 (ARL6 interacting reticulophagy regulator 1)
- HDAC9 (histone deacetylase 9)
- SUPT5H (SPT5 homolog, DSIF elongation factor subunit)
- SRRM2 (serine/arginine repetitive matrix 2)
- PNISR (PNN interacting serine and arginine rich protein)
- CDC42BPA (CDC42 binding protein kinase alpha)
- NCKAP1 (NCK associated protein 1)
- SYNCRIP (synaptotagmin binding cytoplasmic RNA interacting protein)
- SREK1 (splicing regulatory glutamic acid and lysine rich protein 1)
- DNMBP (dynamin binding protein)
- SCN9A (sodium voltage-gated channel alpha subunit 9)
- TRPS1 (transcriptional repressor GATA binding 1)
- PHF3 (PHD finger protein 3)
- GPC6 (glypican 6)
- CDC73 (cell division cycle 73)
- SOX5 (SRY-box transcription factor 5)
- CHD1 (chromodomain helicase DNA binding protein 1)
- CALCR (calcitonin receptor)
- HNRNPDL (heterogeneous nuclear ribonucleoprotein D like)
- ABL2 (ABL proto-oncogene 2, non-receptor tyrosine kinase)
- SGCE (sarcoglycan epsilon)
- SMG7 (SMG7 nonsense mediated mRNA decay factor)
- PRP4K (pre-mRNA processing factor kinase PRP4K)
- SPTBN1 (spectrin beta, non-erythrocytic 1)
- TAB2 (TGF-beta activated kinase 1 (MAP3K7) binding protein 2)
- NUDT3 (nudix hydrolase 3)
- DDAH1 (dimethylarginine dimethylaminohydrolase 1)
- HSPH1 (heat shock protein family H (Hsp110) member 1)
- PTPN12 (protein tyrosine phosphatase non-receptor type 12)
- YWHAZ (tyrosine 3-monooxygenase/tryptophan 5-monooxygenase activation protein zeta)
- NARS1 (asparaginyl-tRNA synthetase 1)
- MKLN1 (muskelin 1)
- DMXL1 (Dmx like 1)
- TOP1 (DNA topoisomerase I)
- NF1 (neurofibromin 1)
- SBF2 (SET binding factor 2)
- DHX29 (DExH-box helicase 29)
- GPHN (gephyrin)
- ZNF608 (zinc finger protein 608)
- MED21 (mediator complex subunit 21)
- PPP1R12B (protein phosphatase 1 regulatory subunit 12B)
- CEP170 (centrosomal protein 170)
- RYK (receptor like tyrosine kinase)
- SUB1 (SUB1 regulator of transcription)
- EIF4G1 (eukaryotic translation initiation factor 4 gamma 1)
- CPNE8 (copine 8)
- IVNS1ABP (influenza virus NS1A binding protein)
- AUTS2 (activator of transcription and developmental regulator AUTS2)
- SCLT1 (sodium channel and clathrin linker 1)
- DOCK5 (dedicator of cytokinesis 5)
- BABAM2 (BRISC and BRCA1 A complex member 2)
- MAGI2 (membrane associated guanylate kinase, WW and PDZ domain containing 2)
- AP1S2 (adaptor related protein complex 1 subunit sigma 2)
- SYT1 (synaptotagmin 1)
- NUP153 (nucleoporin 153)
- AFDN (afadin, adherens junction formation factor)
- IGF2BP2 (insulin like growth factor 2 mRNA binding protein 2)
- DDX3X (DEAD-box helicase 3 X-linked)
- USP53 (ubiquitin specific peptidase 53)
- CORO1C (coronin 1C)
- CHORDC1 (cysteine and histidine rich domain containing 1)
- SEMA3E (semaphorin 3E)
- MB21D2 (Mab-21 domain containing 2)

Decreased expression (100):
GAPDH VIM CDH10 MARCKS POTEF ATP5F1B HSP90B1 ACTG1 COL11A1 MDK PFN1 RPL35A RPS6 CDH6 PPDPF COL5A2 NFKBIA YBX1 POLR2A PHIP IRF2BP2 NUCKS1 RPS19 PABPC1 ZFP36L1
RPS8 EIF1 SLC2A3 RPLP1 MYL12B LDHA CITED2 H1-0 FBL PEG10 TMSB10 ERO1A TUBA1B ERBB4 SFRP4 PDIA3 BAZ2A NCOA2 GNAS NCOR2 RPL19 DYNC1I2 RPLP0 DEK APLP2
SRP54 UBR5 GLG1 TJP1 HSPB1 B2M RPS4X NIPBL ELF2 FBXO11 EMP1 YY1 DARS1 FTL MAP1LC3B RPS14 WASF2 PARD3B LOC112694756 KDM5B COL3A1 H3-3B CALR P4HA1 SLC25A5
AHNAK COL1A2 RICTOR TAOK1 SKIL ANKRD33B R3HDM1 FAM177A1 ERC2 PTMA FGF13 GNPDA1 TENM3 ZFPM2 GARS1 SIPA1L3 MAP3K2 SMC3 RPS13 UBE2K RPL23 RPL7 RHOA PGAP1 GARRE1
